CRCGN016_MCF10A.TP53.M_24H:B14
Homo sapiens, Harmonizome dataset Carcinogenome Chemical Perturbation Carcinogenicity Signatures

TCDD-dioxin 0.03 um perturbation at 24 h in MCF10A.TP53.M (Carcinogenome)

Set type: small molecule perturbation
Association: gene-small molecule perturbation associations by differential expression of gene following small molecule perturbation
Measurement: gene expression by L1000 assay

Increased expression (14):
- ADO (2-aminoethanethiol dioxygenase)
- C2CD2 (C2 calcium dependent domain containing 2)
- UBQLN2 (ubiquilin 2)
- CXCR4 (C-X-C motif chemokine receptor 4)
- KLHL21 (kelch like family member 21)
- GNA15 (G protein subunit alpha 15)
- NOTCH1 (notch receptor 1)
- DHRS2 (dehydrogenase/reductase 2)
- TIPARP (TCDD inducible poly(ADP-ribose) polymerase)
- RRS1 (regulator of ribosome synthesis 1)
- AGR2 (anterior gradient 2, protein disulphide isomerase family member)
- ADAM10 (ADAM metallopeptidase domain 10)
- NRBF2 (nuclear receptor binding factor 2)
- DYRK3 (dual specificity tyrosine phosphorylation regulated kinase 3)

Decreased expression (2):
ATG3, BAD
